Organism: Homo sapiens
Source: Harmonizome dataset LINCS L1000 CMAP CRISPR Knockout Consensus Signatures
Set type: gene perturbation
Association: gene-gene associations by differential expression of gene A following perturbation of gene B
Measurement: gene expression by L1000 assay

Increased expression (250):
MAP7, FIS1, ANXA3, SLPI, LIMCH1, ABLIM1, CASP10, RNF167, MBL2, TNFAIP3, BHLHE41, SLC38A1, CST7, MICAL2, CDA, VAMP8, ALOX5AP, KLK10, GNAS, S100A8, BMP4, GPRC5A, SOWAHC, PTGS2, S100A9,
GAS6, COG7, TNNC1, LCN2, TARP, PALLD, AK1, CITED2, NUAK1, TNFSF10, CGA, RETREG1, ESRP1, GALNT3, SFRP4, C1QA, TRIM16, FILIP1L, FOSB, BMP2, PDAP1, S100A12, SPON1, CXCL13, ZKSCAN1,
CRK, FSTL3, ACTC1, KRT18, XIC, PXDN, ISG15, CPE, SPINK2, NUDT9, CNIH4, NFATC3, MBOAT7, FXYD6, KRT17, CTSS, MPO, HSPB8, RND3, AUTS2, MN1, CLTB, ZBED2, CCR2, PYCARD,
ATF3, CYBB, PTHLH, ASS1, KLF4, SOX11, CD74, ZMYND8, CAPG, HACD1, MSRB2, PEG3, L1CAM, NVL, S100P, MIR22HG, ARPC1B, IER5, IL32, RGS5, FBN1, TYROBP, COMP, DENND1B, ARL6IP5,
CORO1A, NXN, ELANE, ATP6V1G1, FOLR1, HTRA1, ITGB2, TPM4, BST2, SGK1, CTSG, METRN, YIPF6, RASSF2, RAB11FIP1, MALL, AMIGO2, MSLN, CHST15, H2BC12, FAM30A, ARPC1A, MCL1, CLCA2, HOPX,
CDKN1A, ECM1, DEFA4, TBCC, BTG2, PHLDA3, ZNHIT1, CD55, BUD31, ZYX, ANOS1, CXCL10, CXCL9, TNIP1, MXRA7, AP1S1, ATP5MF, TGFB3, LGALS3BP, SERINC1, PRSS8, FABP7, RNASE3, ZC3H12A, GIMAP4,
KLK5, PHACTR2, SORL1, DHRS2, DPYSL3, ATP10A, NFKBIA, BPI, ZNF160, RAB32, EHF, SLC2A1, HSBP1, TNFSF13, TMEM45A, GZMK, RPL26L1, ACKR3, CNPY2, LTBP2, CPVL, DSE, DOCK9, LITAF, BAX,
COL10A1, FGL2, IKBKE, CLC, ATP9A, NDUFB2, TSC22D2, PIGP, CEACAM6, KCTD12, KLK7, TIMM8B, SCARB2, GSN, PERP, H2BC5, PODXL, NDUFC1, CCN5, WSB2, COL9A2, FPGS, EDF1, CDS1, BEX3,
RRAGA, TCTA, TIMM22, ALDOA, TNNT1, FAM162A, HECA, YIPF3, HLA-DRA, CLIC3, HSPA5, NR4A2, RPS27L, ACP5, POP7, SEL1L3, ITGAM, PRNP, IRF8, FGF18, RFC2, SELPLG, GSTP1, USP47, PRELP,
GUCY1A1, PDLIM3, ELN, SPARCL1, LYPD1, PSMA7, HLA-DQA1, ROGDI, GFUS, SQSTM1, GPX3, LIPG, IL1A, PAX6, EGR2, HMOX1, NPIPB3, UQCR11, UBFD1, PAN2, CUX1, REEP1, BID, MLLT3, ZBTB38

Decreased expression (249):
HS2ST1, RPS4Y1, ANPEP, SSBP2, IGFBP5, COCH, TFPI, NID1, KRT15, NTS, MYBL1, CYP1B1, PLIN2, PLCB1, DPYD, BEX1, DMD, MAGEA3, SPRED2, TFF3, PRAME, WASHC4, CEP15, PDLIM4, COL6A2,
CNN3, GATM, MDK, TUBB2A, EIF1AY, RRS1, CXCL5, SLC3A1, SCN3A, ALDH1A1, GABRP, MMD, NHS, TSPYL5, GNG11, DPP4, PCOLCE2, LGR5, CA12, ACSL4, RUBCNL, DDAH1, MARCKSL1, MAOA, LEPR,
TUBB2B, SALL1, PITX3, GNE, PCDH9, TMEM158, F3, CD320, MMP1, TMX4, PRKCA, MME, PBLD, ABCD3, NPY1R, MT1G, WIF1, MT1HL1, SERPINA1, VEGFA, PSD3, MEN1, TGFBR3, TNC, ACSL5,
ERAP1, IRAK3, ARHGAP6, GNAI1, NDP, COL15A1, SLC4A4, TBC1D15, APLP2, SELENOF, TMPRSS4, LTBP1, G0S2, CPM, ANP32E, CHST7, CDKN2C, TYRP1, CLDN10, ALDH1A2, KRT14, DMBT1, AGR2, COL5A2, REG1A,
HMGB3, UCHL1, LRRC8B, CPQ, PLPP3, HEPH, DEFA5, CHRDL1, RARRES1, RWDD3, MFAP3L, A2M, CHI3L2, NUSAP1, IL7, STEAP1, GLDC, CHI3L1, ST3GAL6, BRCA1, LUC7L3, KYAT3, FADS1, SPINK1, EFEMP1,
GRAMD1C, PPM1H, SSX2IP, ID4, RELN, POSTN, MPP1, MAGEA12, FCGBP, NETO2, CEP170, EDNRB, CNR1, ABCC4, PIK3R1, PAPSS1, CDC7, DMXL1, FGG, MT1H, CTBS, CD40, CDC20, C1orf115, DDX11,
COL3A1, FGB, PSIP1, SOAT1, COL6A3, KDM5D, AGTR1, LPAR1, ELOVL2, OXA1L, HMGB2, PCOLCE, NT5E, MUC5B, TM4SF4, WNT5A, SMCHD1, RTN1, PAQR3, IGFBP1, PTP4A2, TBX3, PAMR1, EPS8, PTGER3,
CDC25B, MT1E, EFHC2, SCG5, PDZRN3, IDH2, TXLNA, PRC1, PRR16, CLIC1, ARFGAP3, CTNNA2, PTPRZ1, NUDT11, TMC5, KRT19, ALOX5, CCNF, PXMP2, APOD, CHST2, RBBP8, GATA3, CR2, SRPX,
BLTP3B, FABP5, LPAR6, CFI, SLC47A1, CHN1, SCRG1, PTGFR, CRYBG1, GLUD1, TENM1, EHHADH, ACSM3, DNAAF2, CADM1, TBC1D31, MAN1A1, ACADM, IL33, MT1X, SNX10, EXTL2, PENK, MLPH, DMAC2L,
EPHX2, NAP1L3, FXYD2, FGL1, ADIRF, ENPP4, SOCS5, FKBP11, ADAMTS3, TWIST1, AKAP8, ADGRL2, REG3A, SH3GLB1, BTF3P11, CALML4, LIMS1, SMAGP, SAP30, ARIH1, NPY, CHD1L, TMA16, GBA1LP

Gene list: LY9
lymphocyte antigen 9. LY9 belongs to the SLAM family of immunomodulatory receptors (see SLAMF1; MIM 603492) and interacts with the adaptor molecule SAP (SH2D1A; MIM 300490) (Graham et al., 2006 [PubMed 16365421]).[supplied by OMIM, Mar 2008] (NCBI Entrez Gene Database, 4063)
Link: https://ncbi.nlm.nih.gov/gene/4063
